# K562 G007-LK 10NM 24H

Organism: Homo sapiens
Source: Enrichr library Sciplex Drug Perturbation Signatures 2025
Set type: genes differentially expressed after treatment with a drug or compound
Resource: https://jaspar.elixir.no/

Up-regulated or higher (500):
AATF, ABHD18, ABHD3, ABL2, ACER3, ACSM3, ACTG1, ACTL6A, ACTN4, ACVR1, ADAMTS6, AGO3, AHCYL1, AHI1, AIG1, AK1, AKAP9, ALDH1A2, ALG6, ANK1, ANKRD12, ANO6, ANXA11, AP1S2, APOOL,
AQR, ARHGAP11B, ARHGAP24, ARID1A, ARIH1, ARIH2, ARL15, ARPC2, ARPC3, ARTN, ASAP1, ATAD2, ATG7, ATL2, ATP1A4, ATP2B4, ATRX, ATXN2, AVL9, B3GALNT2, BAIAP2L1, BAZ1B, BBX, BCAT1, BCL2L1,
BCR, BMAL2, BRCA1, BRCA2, CALM2, CAMTA1, CAND1, CAP1, CCDC6, CCDC91, CCNT1, CCT4, CDC27, CENPE, CENPF, CENPK, CEP152, CEP350, CERS6, CHCHD3, CHD7, CHORDC1, CHST11, CHUK, CKAP5,
CLASP1, CLIC4, CLIP1, CLOCK, CLSPN, CMIP, CNIH3, CNOT10, COCH, COG5, COMMD1, COPG2, COTL1, COX4I1, COX8A, CPE, CPED1, CRADD, CSDE1, CTDSPL, CTSC, CTSD, CUX1, DARS1, DCAF10,
DCAF7, DCP1A, DDX5, DDX55, DESI2, DFFA, DGCR8, DHDDS, DIP2B, DLG5, DMD, DNAH14, DNAJC1, DNAJC6, DPEP2, DSTYK, DTNBP1, EFL1, EHBP1, EIF2AK4, EIF3A, EIF3B, EIF3H, EIF3I, ELL2,
ELOC, ELP4, EMC1, EMP3, ENO1, ENOPH1, ENOX2, ENSA, EP400, ESRRA, ESYT2, EXOC2, EXOC6, FAF1, FAM168A, FAM178B, FAM20B, FAM3A, FARS2, FBXL13, FHIT, FOXK2, FRMD8, FSCN1, GALNT11,
GALNT5, GAN, GANAB, GAPDH, GATAD2A, GATAD2B, GDA, GFM2, GGPS1, GGT7, GLG1, GMDS, GNAS, GPHN, GPR158, GSE1, GSPT1, GTF2I, GULP1, H1-2, HCFC1, HDAC2, HDAC4, HERC2, HMGCS1,
HNRNPA3, HNRNPC, HNRNPLL, HNRNPM, HNRNPR, HNRNPU, HSPA1A, HSPA4, IARS1, IGBP1, IGF2BP1, IGF2BP3, IGSF1, IMMP2L, INTS9, IQGAP2, ITFG1, ITGB3BP, ITSN1, KANSL2, KAT6B, KAZN, KCNQ5, KDM1A, KDM3B,
KIAA0232, KIF18B, KLHL23, KMT2C, KPNA6, KRIT1, KRT18, KRT8, LAMP2, LARS2, LATS1, LCORL, LDLR, LIN54, LITAF, LMBR1, LNPEP, LOC112694756, LRPPRC, LSM14A, LYPLA1, MACROH2A1, MAD1L1, MAP2K5, MAP4K3,
MAP7D3, MAPK8, MBOAT2, MCAM, MCM3, MED15, MED23, MFGE8, MGA, MIA3, MLLT10, MRPL13, MRPS21, MRPS25, MRPS27, MRTFB, MTCH2, MTHFD1L, MYCBP2, MYEOV, MYH10, MYL6, MYO3B, NASP, NCAPG2,
NDST1, NDUFAB1, NDUFAF2, NDUFB6, NDUFB9, NDUFV3, NEBL, NEIL3, NEMF, NFAT5, NIPSNAP2, NMU, NOC2L, NOL3, NPR2, NRDC, NRIP1, NT5DC1, NUCKS1, NUDT3, NUFIP2, NUP107, NUP153, NUP210, NUP214,
NUSAP1, NVL, OAZ1, OCIAD1, OLA1, OSTM1, OXR1, PACS1, PAXIP1, PCCB, PCSK6, PDCD11, PDCD6, PDE7A, PDIA5, PDSS1, PDZD8, PEAK1, PFKFB4, PFN1, PGAP2, PHLPP1, PI4KA, PIGL, PIGU,
PIK3C3, PIP4K2A, PKM, PKN1, PLEKHA5, PNKD, POLA1, POLA2, POLE, POLE2, POTEF, PPM1E, PPP1R12B, PPP1R18, PPP1R8, PPP3CA, PPP6R3, PRDX1, PRIM1, PRKCA, PRKDC, PRKRIP1, PRPF38B, PRR11, PSMA1,
PSMB2, PTAR1, PTBP2, PTH2R, PTK2B, PTPN1, PTPRB, PTPRR, PUM2, RAB7A, RABGAP1L, RAI14, RAP1B, RARS1, RASA2, RBBP4, RBL1, RBPJ, RENBP, RFX7, RHCE, RIC8A, RICTOR, RNASE12, RNPS1,
ROCK2, RPAP2, RPAP3, RPL12, RPL32, RPL35A, RPL5, RPLP2, RPRD1A, RPS14, RPS17, RPS29, RPTOR, RSBN1, RSBN1L, RSF1, RSL1D1, RTCB, RUNX1, SACK1A, SAMD4A, SCAF11, SCAPER, SCCPDH, SCD,
SEC13, SELENOI, SEPTIN6, SERBP1, SERGEF, SERPINA2, SET, SF3A3, SF3B3, SFXN4, SIK3, SKAP2, SLC10A7, SLC25A37, SLC2A13, SLC35B4, SLC35D4, SLC38A1, SLC39A14, SMC1A, SMC3, SMC4, SMCHD1, SMG1, SMIM44,
SND1, SNRNP70, SPC25, SPOUT1, SQSTM1, SREBF1, SRMS, SRSF4, SSH2, STAT5A, STAU2, STK38, SUPT16H, SUSD1, SYNRG, TAOK1, TBC1D9B, TBL1X, TCEA1, TCF25, TEX2, TFB1M, TFRC, TGFBR1, THRAP3,
THRB, TIMM23B, TIMP1, TM2D1, TM9SF4, TMEM108, TMEM165, TMEM267, TNFRSF1B, TNKS2, TOP2B, TOR1AIP2, TOX4, TP53BP1, TP53BP2, TP63, TPX2, TRAK2, TRIM24, TRIM44, TRIM56, TRPS1, TTF2, TULP4, TWSG1,
TYW1B, UBA1, UBA2, UBAP2, UBC, UBE2D3, UBE2E1, UBE2E2, UBE2G2, UBE2L3, UBE2M, UBE2N, UBR4, UFD1, UGGT1, UGGT2, UPF2, URB1, USP34, VDAC1, VIM, WASF2, WDR33, WDR4, WDR59,
WRN, XKR3, XPO1, XPO6, XXYLT1, YIF1B, YTHDF3, YWHAE, YWHAQ, YWHAZ, ZC3H3, ZCCHC7, ZFR, ZFYVE28, ZKSCAN1, ZMIZ1, ZMYM2, ZNF138, ZNF277, ZNF496, ZNF609, ZNF721, ZNF789, ZRANB3, ZSWIM6

Down-regulated or lower (497):
TMEM245, ESYT1, COPB1, PPP1R2, MARK3, PTK2, SFPQ, TOP1, RNF19A, ACTR3B, PPP2R2A, PARP1, TBL1XR1, SREBF2, ANKRD23, CMTM4, STXBP5, ADAM17, PLIN4, GALNT1, TAF12, SLCO2B1, FASTKD1, UBR2, ANKS1A,
SORT1, CS, FOXP1, LETMD1, ZNF638, KRI1, WWOX, KAT2B, RPL11, UBE2J2, MEF2C, HADHA, DENND1B, ABCC5, CDK13, STXBP4, CD46, EIF5, PSME4, KIF16B, RPS6KC1, SMAD5, FGD6, FNBP4, ARCN1,
RBMX, KCNH2, COMMD10, AFG3L2, PDPR, SRPK2, OGT, PPM1G, RNF38, WDR20, ZNF75A, DNPEP, DBT, USP37, MAP3K5, KIF13A, ST3GAL1, SEC23A, COPA, NCOA1, TNRC18, HYCC1, RHEB, TPD52L1, SAFB2,
HSP90AA1, WDR26, MAPK1, UBTF, EPB41, GNGT1, MLEC, PIEZO1, DLGAP3, TXNRD2, DIAPH1, RNF24, CCNY, SPRED2, UBN1, FXYD5, SPPL3, NBAS, FTH1, MKI67, DIDO1, ATAD5, SENP5, SNX14, FNBP1,
PCED1B, RPS7, ZFAND3, DYNC1H1, CMC4, SCAF1, TSEN2, RBM3, MTPN, FANCC, MYO1D, TAC4, UTP20, TTC7B, ZMYND8, NF1, PTEN, ARFGEF2, ZNF217, ETNK1, KIF14, BMP2K, ECD, ATF7IP2, GALNT10,
CREB3L1, CENPP, TRIT1, NKTR, GTF2H1, MICU2, ZNF148, CAPN7, UBE2O, SINHCAF, DENND1A, TFDP2, EDARADD, EPAS1, GALNT15, SPIRE1, TNIK, PPP1R12A, HBS1L, USP54, ETF1, RHBDD2, DYNC2I1, TMEM161B, SCAF8,
MTOR, DOCK11, MYLIP, PTPN4, CARD11, CDK19, COASY, PAICS, NAA25, LGALS1, SENP7, APOC1, LRP12, EYA3, TMED5, FDFT1, ANKRD11, EPC2, DMAC2L, PRPF6, TCP1, TTC28, DENND4A, RHAG, IBTK,
FCHSD2, NIPBL, H3C4, PDXDC1, MAN1A2, PARN, ILRUN, ATP11A, EGFL7, TAF8, AFG2A, PRRC2B, GOLT1A, EEF1D, MACO1, SPTLC2, RPL15, HNRNPA2B1, UBXN4, DYNC1LI2, RBM25, S100PBP, RC3H1, MPG, PDS5A,
STRBP, ELOVL5, BAZ2B, ANKRD27, CALU, SIPA1L1, FAM135A, AURKA, TMEM87B, STK11, SCN9A, HDHD3, SUCO, USP32, TNRC6B, MAP1B, CNBP, RNF216, PPP1R9B, DSCAM, LRBA, MAPKAP1, SLC25A13, CNST, IQCB1,
PTP4A2, KMT2E, MAPRE2, BIRC6, MAP2K1, PSMD5, MAPK14, DOCK8, LPIN1, GNPTAB, GFPT1, RIPOR3, PRKCB, UBR3, CUTA, MCEE, WDR76, RNF130, MACF1, CALR, YWHAB, BSG, DNM2, GPC5, MVD,
FAM171A1, MAP3K2, TCF3, ZNF3, HIC2, ANKFY1, HIPK3, MTCL2, PTPRA, TEAD1, WAC, CASS4, ETV6, EPRS1, ERC1, REPS1, KIF4A, SYNGAP1, SQLE, GABPB1, PLCB1, LONP2, PNPT1, OSBPL3, RTN4,
PRDM10, ATP2A2, CALN1, JARID2, VPS13C, NFATC3, H2AC6, TMEM117, CDC42BPA, ANP32B, RNF168, HP1BP3, ST3GAL2, SPOP, KIF11, MBNL1, HSPA5, PXDN, MKLN1, KIF2A, CEP135, MED25, FER, TADA3, THOC1,
LTBP4, UPF3A, RPLP0, NR2F2, MTHFR, PRKAR1B, RPL28, GOLGA4, ARMC10, ITGAV, CDC25C, TRIM33, NEK1, NCOA3, ANKRD17, ZFYVE9, ANAPC16, GGA2, SUPT6H, TNNT1, STMN1, KIDINS220, CCSER2, ZDHHC14, RUSC2,
PPIB, PKN2, SLC39A9, WDHD1, ZFP36L2, ASPH, BTBD1, RTN3, RNF145, GOLPH3, PICALM, KMT5B, HSP90AB1, CDC73, TANC2, TNFRSF8, LCOR, SUPT3H, SNRNP40, RBM33, NF2, UBR5, MED13, PPIG, UPF3B,
GNAI3, GABRG3, EIF2B3, SHLD2, SLC25A21, FYCO1, TMEM33, EEF2, RPSA, PRR12, PDIA3, ARID4B, SPATA17, NDUFAF6, RPS5, PPP6R2, NLK, FOXJ3, NR6A1, BPTF, MTFR1, SLC7A11, ESCO1, MAP2K2, RCC1,
SARS2, RCC1L, SLC35F5, LRIF1, CFAP161, METTL15, ICE2, SLC25A42, PLD3, ALDH1A1, URI1, PUS7, ENPP3, KHDRBS1, CUL5, NOP58, RREB1, YTHDF2, G3BP2, FOSL1, TGFBR3, NPRL3, MTHFD2L, PIP5K1B, LYN,
ZFC3H1, AGO4, USP3, NCOA2, CLIP2, RCOR1, DDHD1, EYS, NCOA7, SNX5, LEPROT, ZNF654, LRCH1, ZEB2, SYAP1, IQGAP1, PDE11A, MGAT5, NCOR1, SMYD3, BLZF1, VWA8, USP53, CYTH3, SOS1,
TRAPPC8, FTL, PDSS2, GLYR1, HPS5, RELN, TFDP1, PGRMC2, UBXN7, VWDE, MAP3K20, MGST3, TENT2, ZFAND6, TRPC4AP, P4HB, SLC35E1, NPC1, CEP85, AOPEP, RPL7A, MKNK1, ZNF346, HBG2, MKNK2,
UBN2, ABCC4, PTPRJ, SLC5A3, SLC16A1, SCAND3, ARHGAP12, NUP155, FCHO1, SSR1, PRKAR2B, NCKAP1, GNPDA1, PLCL1, ITCH, INTS6, NPM1, CPEB1, MCU, KLHDC10, NPEPPS, AFF1, WT1, DCHS2, SOX6,
PPM1H, APLP2, MTMR3, SORBS1, SIPA1L3, SSR4, VDAC2, USP12, GCLM, ABL1, TMCC1, KMT2A, SLC2A3, LGALS8, NSD2, EML4, ANTXR2, ACTR3C, KIF20B, DENND4C, CSNK1A1, USP6NL
